Cytarabine-487 mg/kg in Saline-Rat-Spleen-1d
Rattus norvegicus, Enrichr library DrugMatrix

Set type: genes differentially expressed in rat or human cells and tissues after a compound
Resource: https://ntp.niehs.nih.gov/drugmatrix/

Up-regulated or higher (329):
Rpsa, Acp5, Atp5f1c, Lrg1, Chd4, Rpl10, Pycard, Gadd45gip1, Tagln, Thada, Rps20, Selenop, Farsb, Psmb3, Copa, Ibsp, Erp29, Psma4, Ddx21, Gspt1, Rpl21, Selenoh, Akr1b1, Lsp1, Ercc3,
Hspe1, Rpl39, Nrep, Lamp2, Calm2, Ctsz, Coa5, Ldhal1, Aif1, Hspa8, P4hb, Nop53, Herpud1, Mfge8, Npc2, Eif2s2, Spcs3, Fcna, Mrfap1, Atp5f1d, Atp1b3, Fth1, Acta2, Cycs, Serp1,
Pgk1, Rpl12, Slc25a36, Atp5pb, Nlgn2, Cd48, Rps19, Zfp410, Psmd6, Atp5mc2, Rpl10a, Il2rg, Suclg1, Zfx, Mycbp2, Ddx39a, Rbm3, Rarres2, Mob1a, Clu, Clic5, Dynll1, Iah1, Cox7b, Etfb,
Phb2, Npy, Bach1, Ccz1, Nedd4, Abcc1, Rad23b, Pilrb2l2, Ssb, Pdcd6ip, Arhgdib, Psmb9, Gpnmb, Idh3g, Ndufs7, Hsbp1, Pnrc2, C1h11orf58, Csrp1, Clec4a3, Nup153, Ccr7, Bin1, Timm13, Sod1,
Mrps23, Rfc1, Llph-ps1, Eif3g, Rpl32, Cxcl12, Rhoa, Nudt21, Rps5, Arl6ip5, Rraga, Fermt3, Mrpl9, Txn1, Myh9, Cd53, Fbxl5, Bzw1, Rrm1, Mrpl27, Cd44, Vps25, Bri3, Oxa1l, Cyb561a3,
Babam2, LOC120101643, Smim29, Degs1, Pnrc1, Pcna, Tmed10, Dnajc8, Dstn, Ets1, Sdf2l1, Snx5, Srsf5, RT1-DMa, Nubp1, Fbln5, Cxcl10, Cope, Cavin1, C1qb, Cd37, Nr1h3, Rbbp7, Rnaset2, Mrto4,
Hmox1, Canx, Mdh2, Pold4, Irf1, Eif5, Ubqln1, Dek, Cd63, Ndufb5, Lamp1, Ctss, Rps15, Nme2, Psma5, Timm23, Mrpl17, Gsta3, Mesd, Itm2c, Ostf1, Atp5mc1, Apoe, Laptm5, Mpc1,
Pttg1ip, Ggh, C1s, Supt16h, LOC685548, Rps11, LOC100910973, Ppp1ca, RGD1561181, Snrpel1, Copb2, Prdx1, Trim28, Srgn, Cfl1, Itgb2, Ppp1cc, Grn, Pfdn5, C17h6orf62-ps1, Gbp2, Nptxr, Psmb7, Col4a1, Tbca,
Anapc5, Rpl29, Fmnl1, Lgals3bp, Tmed2, Clic2, Fcgr3a, Micos10, Cuta, Smad5, Nap1l4, LOC689601, LOC641523, Akr1a1, Rack1, Snw1, Cops9, Tubb5, Tmem9b, Selenow, Selenof, Psme1, Pdia4, Dnase1l3, Pdia3,
Sdhd, Ifrd2, Eef1g, Uqcrc2, Tpd52l2, Ak3, Tpm4, Slpi, Rps17, Sub1, Id3, Slc48a1, Raly, Trap1, Ybx1, Npm1, Sert1, Pum3, Ythdf3, Adora3, Ppp1r12c, Trir, Brd2, Creld2, Mcm4,
Cd36, RBMXRT, Sparc, Cox7a2l, Map3k12, Srm, Ctsc, Psmb10, Gdi2, Rpl35a, Eif4a1, Pcolce, Cdipt, Psmb2, Kansl2, Ep300, Bsg, Cotl1, Plaat3, Dazap1, Hspa5, Psmc2, Prkar2a, Ndfip1, C1h19orf12,
Eef1b2, Hnrnpa1, Gars1, Ly86, Plac8, Sdf4, Atp5mc3, Psma1, Manf, Taldo1, Tram1, Cybc1, Sptbn1, Sypl1, Hck, Psma6, Psma2, Tmbim6, Gabarap, Ndufb8, Hnrnpf, Gngt2, Jak3, Vim, RGD1563521,
Hmgb1, Atp5po, C1qc, Rab11b, Dock8, Lrp1, Cdc42, Ppp1r18, Cp, Vamp5, Tmem176a, Slc25a3, Ppp2r1b, Esd, Fam111a, Rhog, Inhbe, Vps29, Tln1, Lyz2, Rpl23, Pnp, Gar1, C1qa, Rps10,
Plrg1, Isy1, Psmc4, Ptprc

Down-regulated or lower (271):
Abcb10, Abcb6, Abhd8, Abi1, Abtb1, Adsl, Akap17a, Akt2, Alad, Alas2, Alox15, Anapc2, Ankmy2, Ankrd10, Ankrd13c, Anp32e, Ap2m1, Arf4, Arhgef18, Arl5c, Asic3, Asxl1, Atg12, Atosb, Atp6ap2,
Atp6v0b, B3GNT1, Baat, Bcas2, Bnip3l, Bpgm, Bzw2, C1h9orf40, Ca2, Ccdc28a, Ccl6, Cd40, Cd74, Cdk1, Cdk11bl1, Cdkn2c, Cdr2, Cdv3l1, Ceacam9, Cggbp1, Chmp5, Chst10, Cib1, Cic, Cisd1,
Clk3, Cln8, Clta, Cltc, Cndp1, Cnot10, Cnppd1, Cox18, Cpeb4, Creg1, Ctbp1, Cxxc5, Ddx24, Dennd5a, Dhrs11, Dhx38, Diaph1, Dnajc9, Dnpep, Dohh, Dync1i2, Dyrk2, Ece1, Egln1, Eif2s1,
Emb, Ezr, Fam117a, Fam120a, Fam98a, Fcgrt, Fcmr, Fech, Fmnl3, Fn3k, Fundc1, Furin, Gata1, Gda, Ghdc, Gle1, Glod5, Glul, Gpcpd1, Gphra, Gsta2, Gstp1, Guk1, H2az2, Haus4,
Hbs1l, Hcfc1r1, Hdac1, HIAT1, Hif1a, Hk1, Hmbs, Hmga2, Hnrnpk, Hrg, Hypk, Ikzf5, Ip6k1, Irf7, Isca1, Katnbl1, Kcna2, Kcnn4, Kdelr1, Kel, Khk, Kmt2c, Larp4b, Lcp1, LOC120102456,
LOC366772, Lsm14a, Lsm5, Lyl1, Lypla2, Macroh2a1, Marchf6, Marf1, Med25, Memo1, Mfn2, Mgat3, Mki67, Mknk1, Mkrn1, Mmp14, Mpp1, Mpst, Mrps5, Msl2, Mta2, Ndufa5, Nedd4l, Nfe2, Cbfb,
Notch2, Nsmaf, Nufip1, Nup210, Pacc1, Pan3, Papss1, Park7, Pgam1, Pgap6, Pld2, Pom121, Ppp1cb, Ppp4r3a, Prc1, Prdx2, Prmt2ip, Prph, Prpsap2, Prr13, Psmb4, Psmd2, Ptpa, Ptpn18, Ptpn6,
Ptpn7, Racgap1, Rai14, Ranbp9, Rapsn, Rbm10, Rec114, Reck, Rexo2, Rfx1, RGD1564906, Rita1, Rmnd5a, Rnase4, Rnf10, Rnpc3, Rpl6, Rps3a, Rps7-ps20, Rps8, Rrp7a, Rsad2, RT1-Da, S100a4, Samd9,
Sars1, Scn4a, Serbp1, Serpini2, Shmt2, Sik1, Slc40a1, Slc7a12, Smap2, Smox, Son, Spon2, Srrm2, St3gal5, Stap1, Stk38, Stmp1, Stradb, Stx1b, Sugp2, Tacr1, Tagln2, Tcp1, Tcp11l2, Tfrc,
Tjap1, Tmcc2, Tmem134, Tmem256, Tmem50a, Tmod1, Tnf, Tprg1l, Tpt1, Trak2, Trim27, Triobp, Trnt1, Tsc22d4, Tuba1b, Tubb4b, Txnip, Tyrobp, Uba2, Ube2b, Ube2j2, Ube2r2, Ubl3, Ucp2, Uhrf2,
Uqcrh, Urod, Use1, Usp18, Vamp4, Vdac2, Vdac3, Vdr, Vps51, Vps72, Wbp2, Wdr1, Xpo7, Ybx3, Ypel4, Ythdf1, Zc3h15-ps3, Zfand6, Zfc3h1, Zfp36l2, Zfp868
